Organism: Homo sapiens
Source: Enrichr library HDSigDB Human 2021
Set type: gene signatures collected for Huntington's disease research
Resource: https://www.hdinhd.org/

Genes (37):
USP17L22, USP17L6P, USP17L18, USP17L10, SSR1, USP17L12, USP17L5, USP17L13, SYP, USP17L4, USP17L29, ERGIC1, NFYA, USP17L19, SERPINA1, F2R, SST, USP17L26, USP17L30, USP17L1, USP17L27, USP17L28, USP17L7, USP17L2, MC2R,
USP17L15, USP17L21, USP17L20, USP17L25, AIF1L, HOXB2, USP17L8, HTR2C, USP17L24, USP17L3, USP17L11, USP17L17

Gene list: Genes Up-Regulated In Expression In Cerebellum Of 4 Wk SCA1 Spinocerebellar Ataxia 1 Mice GSE2867
Study: GSE2867
